# Epcr Primitive Subset Hspc GSE77128 1

Organism: Homo sapiens
Source: Enrichr library RNAseq Automatic GEO Signatures Human
Set type: genes differentially expressed between conditions of a GEO RNA-seq study

Up-regulated or higher (250):
RBMXL1, FAM241A, FOXD4L5, KLF3, CRNKL1, HTN1, SLC12A8, CD3G, SLC13A5, CFAP54, SEPTIN14P19, AC138035.3, IL15, ANKRD20A8P, DLG2, GOLGA8T, CRX, PAICSP1, NAP1L6P, AMD1, ZNF716, GOLGA6L9, ADAMTSL3, RGS1, LAIR2,
GRIN3A, NPHP3-ACAD11, MAB21L3, RANBP6, BTNL9, RP11-219A15.1, RP11-507K12.1, LRRTM4, ERICH3, RNF144B, RNF180, RP1-228P16.1, SGCB, PARD6B, SLC18A1, SLC27A6, HLA-DQB2, DACH1, UGT8, ANKRD7, CTD-2583A14.10, GOLGA6L10, RP11-141C7.3, IFIT5, ARRDC3,
RP11-597D13.7, ZNF160, SYDE2, ESCO1, FLRT2, KLHL15, GNL3LP1, RP5-1022E24.6, C1orf167, SLC52A1, HMGA1P2, SGPP2, MLF1, FTCD, EBLN2, RP11-281O15.7, IQSEC3, SDAD1P1, DCN, KCNJ16, DCAF4L1, TLR5, TRAM1L1, ARFGEF3, NPAP1,
MGAT4C, ASTN2, LRBA, CAMK4, TLR3, EPCAM, LRCH2, ETF1P2, CNTF, AGAP12P, LRP2BP, MATCAP2, ADTRP, ZNF30, CACNB2, ZNF14, ZNF432, MTND4P15, FAM106A, ZNF502, PDZD2, MEIOC, PRKY, RP11-823P9.3, SLFN12L,
MOGAT3, DSC3, TBC1D8B, RORA, ADAMTS7P4, TET1, WWTR1, NAP1L2, GALNT5, SPDYE2B, ZNF462, AC074141.1, AP000705.8, TMEM26, CD164, GUSBP2, FKBP9P1, ASAH2B, GDF7, RP11-15J10.1, RP11-729L2.2, TTC3P1, XIRP2, RP11-314N13.10, MECOM,
REXO1L1P, AL354828.1, CTBP2P4, RDX, LRPPRC, MIPOL1, SLC19A3, SCN9A, NBEAL1, SULT2A1, NBPF25P, EMP2, SUGT1P3, ISLR2, PLGLB2, RADX, NIM1K, FOXO1, RP11-73B2.6, SNX25, UTP20, TRMT5, ENPEP, SWT1, AC017081.1,
GNRHR2, FZD6, TLR7, EHBP1, RP11-468E2.2, CCDC191, MLLT3, SHISA9, RUNDC3A, INSYN1, MAS1, RIC3, RASEF, RP11-453N18.1, LRRIQ3, GUSBP5, KCTD16, DNAH12, CEP170P1, HSP90AA1, DDX1, SULT1B1, ABCA17P, GREM1, SDAD1,
BBS5, B3GALT1, SKINT1L, PCDHGB6, PTPRG, HTN3, ZNF578, SAMD12, HSP90B2P, CAVIN4, PLCE1, CRYZP1, ZNRF2P1, CDRT15, FAM133A, SMIM22, SERTM2, RGS2, FRMPD1, NKAIN2, OR7D2, ANKRD36BP2, RLN2, AP000866.1, AC111200.2,
CP, USP32P2, CNTN4, ORC4, SH3GL1P2, VN1R83P, CLTRN, CDHR3, CNGA4, PRND, ELK3, ACTG1P24, ELMOD1, SHOX, COL8A1, SPATA6L, COLEC11, RP11-380G5.3, CH507-338C24.2, RP11-631M21.7, FRK, MTCO3P29, SPAG17, NOVA1, CRHBP,
CRTAM, LOX, AC017081.3, RAB41, PTGIS, XKR9, OSBPL9, LCA5L, SAXO2, B3GAT2, RP11-235E17.2, RUNDC3B, MET, SPINK9, ARHGEF38, OR2L1P, GAS2, EPSTI1, SKIL, UBQLNL, CH507-236L23.2, RP11-321N4.5, WNK3, DDX3Y, AL354822.1

Down-regulated or lower (250):
ALKAL2 TMSB4X TRIM49D1 LGALS3 LGALSL LRRC32 CRLF2 TMEFF2 P2RY2 PLAT CTD-2207O23.3 SDC4 LGALS12 SLCO2B1 CD68 LOXL3 IGLL1 DTX4 CD1A PF4V1 SULT4A1 SDC3 BCAR1 ADPRH DGKD
CASS4 TRIM40 TIFAB DIAPH1 PGBD5 PCSK6 FAXDC2 KCNE5 CEBPD PLXDC1 A4GALT HCST GNAZ PKDCC EOMES ILK CXCL1 SRC DLX1 TNFAIP3 TUBA8 SH3PXD2A C3AR1 HDAC4 CDHR1
SCPEP1 PF4 SIGLEC11 LPXN RGS6 IRX3 ADCY6 SLAMF7 ANXA8L1 H3C7 PRTN3 TIPE3 CELSR2 SLC39A11 ELANE M6PR TGFBI PROK2 LIPC GABRE KCNK10 ADPGK AGAP1 COL2A1 ISCA1P1
NOS3 RP11-290H9.2 SEPTIN4 TMIGD3 LY6G6D ITPKA KALRN GP1BA CD63 ZNF366 TSPOAP1 LPO MLPH DACT1 TUBB1 NREP RP11-466H18.1 ITGB3 CTTN TMEM40 ARHGAP25 CTB-133G6.1 CITED4 KCNA5 AC007325.4
ITGB5 MTCL2 APLP2 LTBP1 CSF1R TPSB2 SLC24A3 LY6G6E ARMC3 TRPM2 CD9 RAB7B CDKN2C OLFM2 OTOF CCL25 FCGR1BP IRF8 RET H2AC18 HGD PRKCD SOX13 CXCL16 RP4-539M6.19
MCEMP1 AC000041.8 AFAP1 KCNE3 CCR1 EXT1 LURAP1L TREML1 SLC22A4 AZU1 ARHGAP10 LY6G6F SMIM35 EDNRB HSPA2 BPIFB4 CTSG ALOX12 MARCHF4 EFS SIGLEC12 RAB32 CXCL3 SCGB1A1 RAD51L3-RFFL
STAR CCN2 EMILIN3 CILP2 FLNA EGFL6 PDIA5 WNT10B TRGV5 CFAP184 C3orf52 CYP2T1P COPZ2 SELP HAPLN4 CDKN2D BPI CXCR4 KIAA0513 DAMA-236L13.19 GP5 ADAMTS7 ABLIM3 XXBAC-BPG32J3.20 S100A16
PLEK PLPPR3 HMOX1 GNB5 CDKN1A ABCC3 CPNE5 MPO GP9 CSTA VWF GPR153 DGKG LGMN TBC1D14 TUBB3 BIRC7 GJA4 FOXD1 GSN SLC35D3 IL1RN GJB5 APMAP KIF26B
CTSC BAHCC1 HPSE PPBP ACTN1 DIP2C HOMER3 FST MYCL TPSG1 UGT3A2 CCL5 DENND3 CAMK2B ADRB2 TMEM119 NRIP3 GP6 SPARC LY86 ARSG CMA1 USP18 BIK GRAP2
PRICKLE2 MLEC SLC17A7 TSPAN9 CCND3 CD300LB GRM3 SLC37A1 SIGLEC16 MAOB SEC14L5 DYSF GMEB1 KCNQ1 HSF2BP FCGR1CP MGLL CXCR2 TTC7A F13A1 LAT2 LGALS1 PPIC APOBEC3B COL6A3

Study: GSE77128
